Organism: Homo sapiens
Source: Harmonizome dataset CM4AI KOLF21J CRISPRi Gene Perturbation Atlas
Set type: gene perturbation
Association: gene-gene perturbation associations by differential expression of gene A following perturbation of gene B
Measurement: gene expression by RNA-seq

Increased expression (219):
CLEC12A, UGT1A8, HGF, TNFSF15, TRPC4, FOXR1, DSG3, SLC22A13, C6orf58, SIGLEC1, PDIA2, CD163, FGF23, SLC5A2, CHRND, SCGN, SLC26A4, ALOX15, KNG1, RSPH6A, ZFP57, TNFSF10, SPINT3, DIO1, PTGS2,
GALR2, ZAP70, TNFSF4, TNFSF9, NMUR2, CFAP54, SLC10A6, COPZ2, NUDT18, UBE2U, THRSP, B3GALT2, DEFB124, SPNS2, KCNE4, CRX, MEIKIN, SOWAHB, LOC102724877, SPMIP3, GPX5, CAPN9, C9orf43, SLC2A5, ABCC11,
GC, DOK7, TUBA4B, CIMIP7, ROPN1L, GBP3, H2AC19, CFAP73, GLYATL1B, DEUP1, TAFA3, DEPP1, SMIM41, ERVW-1, SPATS1, ZAR1L, TARM1, CDX1, IL36G, OR2A1, ERAS, SPDYE6, P2RY2, KLHL35, NTRK1,
RNF17, PRB4, OR1F1, ABHD15, SAA4, CELA2A, ARMS2, FAP, APOBEC4, SCRT2, OR2AT4, OR2J1, CD5, DNAH12, BTNL2, PGR, DQX1, CERKL, AMIGO1, LCNL1, SLC14A1, ZNF703, CH25H, KCNK3, FNDC9,
FNDC1, IL17REL, NACA2, QRFP, CYP2D6, HHATL, PCP2, KLK11, SLC22A24, LRRC15, HLA-DQA1, ANKFN1, PCDHGA4, C2CD4A, IRGM, ARL13A, CPA2, ANKRD53, F2RL2, TDRD15, MORN5, SOSTDC1, KLHL41, KRT17, SERPIND1,
CCDC78, ANGPTL6, LAMP3, PADI4, TTC36, TRPM2, CASQ1, TRAF3IP3, ACAN, BAHCC1, DAND5, SERPINB3, TSPAN16, MC5R, ZMYND12, RIIAD1, CNGB1, RBBP8NL, ACKR1, GLT6D1, PASD1, STOML3, RP1, PSMA8, JSRP1,
ARSA, B3GNT9, PRODH, PIK3R1, LDB3, GBGT1, SLC2A9, UBP1, PTH2R, ILDR1, GABRB2, TM4SF18, ACTR3B, SLC7A6OS, POLR1C, SPON2, MTHFD1, CEP120, PHKB, NPIPB11, CFAP45, ZMAT2, ANKRD27, NLGN3, ZHX3,
MRPS7, NEIL1, ALDH1A2, RASD2, TNFRSF18, NCKAP1, LDHAL6A, STRBP, OVCH2, MMP21, HERC2, LRRC55, ASIC1, COL10A1, PARK7, RBM23, HFM1, KIAA0930, KAT5, TMEM14A, RAD51D, BCL7C, PSMD11, SVOPL, HTT,
H3C11, TBP, GALC, SPAG16, GMPS, MAPK1, SH3BGRL, HSD17B8, MEF2A, ARHGAP12, JMJD8, DVL2, HJURP, ELMOD1, HID1, ZBED8, ATP2B1, SEMA7A, IL3RA

Decreased expression (95):
GLIPR1 PGF TSPAN10 NRIP3 HPSE HPCA FHIP2B KLLN CHL1 MFNG MST1 CPLANE2 ADIRF CPO C17orf107 B3GNT4 ZSCAN22 KCNRG BNC1 RHCE DDTL ARHGEF38 CCDC13 DNAAF19 SPINK1
SULT1A2 MEI1 CLIC5 SERPINA5 FBXO15 XIRP2 IL40 TM4SF19 SLC17A6 RIBC2 ZCCHC12 RANBP3L OAZ3 OLFML1 CCDC136 SLC52A2 IK SYT11 APEH ITCH ALDH5A1 ZCCHC17 PITPNB DCHS1 TMEM80
RBM28 CCDC149 GLYR1 GPANK1 EXO5 GNPAT DUSP26 ZNF484 TGDS INO80E SCPEP1 GALNTL6 DUSP1 ABHD14B SPR RNF170 TNIP2 MALSU1 FITM2 CDC42SE1 PDE6G FAAP100 IGSF11 DNPH1 SGK3
FLT3 LYPD1 ANKRD31 MTO1 LEPROTL1 PCSK2 PAMR1 SLC22A31 ATP2B2 SH2D5 RGN TNNI3K CDAN1 APOC1 FBXO28 TNXB ECD TMEM87B TLCD4 ZNF747

Set: SERTAD1
SERTA domain containing 1.  (NCBI Entrez Gene Database, 29950)
